Set: IFI44L
Organism: Homo sapiens
Source: Harmonizome dataset LINCS L1000 CMAP CRISPR Knockout Consensus Signatures
Set type: gene perturbation
Association: gene-gene associations by differential expression of gene A following perturbation of gene B
Measurement: gene expression by L1000 assay
Link: https://ncbi.nlm.nih.gov/gene/10964

Increased expression (249):
CXCL9 S100A8 HMGCS1 KRT7 MAP7 INHBA RAD23B RNF167 MAGEA3 C1QB TACSTD2 LIPG XPO7 TSPAN13 MMP9 APMAP LTF ZBED2 NEAT1 DHCR24 PTK2 GZMK TSPAN4 XIC RRAGA
SLC1A1 BGN GLUL WDR7 CD163 RARRES1 G6PD S100A9 NUDT9 DHRS2 MS4A6A CCNA2 MAGEA12 SPTSSA DDAH1 CILP GANAB ADO C1QA PGD MNAT1 MICAL2 SMC1A GALNT3 COPS7A
H1-0 ARHGAP29 DNAJC12 SERPINB5 GPRC5A ST3GAL5 BASP1 CD9 LCN2 IRS1 SFRP4 SLC39A6 THBS2 CXCL12 ANXA3 METRN GEM CHAC1 SLPI ARRB2 PERP SEL1L3 SC5D CCDC47 ESRP1
EPHA2 PRPF19 VSIG4 UBE2S C1RL CLDN7 H1-10 HOMER3 ETS2 SLC20A1 SPOCK2 TAGLN CCL19 DPM3 DGKZ PDLIM2 IGLL1 MYH10 RRBP1 MCOLN1 ATP13A3 PLSCR3 NRN1 RHOB PIEZO1
P2RY13 TRIM16 CUX2 CDH1 KRT19 UGCG NOTCH2 COQ8A WDR82 PLAU ZYX FABP4 IGFBP2 DEFA4 HSD11B1 PAN2 NNMT CD7 SPINT2 MSMO1 TBC1D9 CXCL13 SLC15A2 MAFB SFTPD
EPCAM ELMO1 ERMP1 ITGB2 PRF1 MS4A4A TSPYL5 SOCS2 KRT17 PALLD ARHGDIB CCL18 CEL CACNA2D2 PLXNB2 RANGAP1 GPX3 SORL1 ACP2 CD4 C3 GALNT14 C2 SNCA ME1
NDST1 PBK TRMT112 ARL6IP5 AOX1 SLC19A2 CD55 EHD3 KDM7A GSTM1 SORD GSTM3 UTP3 CHST2 CD2 PPL NPTXR CXCL11 ALCAM GCH1 CFB RAB25 PSMF1 TAX1BP3 GTF2H4
POMZP3 HBD LTBP2 LCAT NCKAP1L ZCCHC14 ODC1 EHF CD72 INSIG2 GBP1 CDK14 DVL1 CLU TMEM147 HTRA1 S100A14 SH2D2A LMAN1 HACD1 ASPN CCR2 QDPR DUSP5 ZBTB18
RAP1GAP2 CD81 IDI1 PDIA3 NEU1 PLS3 CXCL1 TXNL4A ELF5 NAGK GGCT AEBP1 CD14 AHSP ATP6AP1 SLC31A1 HSD17B6 WASF1 ACP5 NPY1R ELP5 CLDN1 SLCO1B3 TEX2 DHCR7
NR2F1 CD27 CYP2E1 GNG10 WBP2 TM6SF1 SLC31A2 CLPTM1 RPRD1A CAPN1 KYNU CLASRP ATP6V1B2 BAHCC1 QPCT AGL MRPL57 RBPMS DNAJC1 CEBPB RFC5 PREPL PTP4A1 GPSM2

Decreased expression (250):
CXCL14, EIF1AY, RPS4Y1, HPGD, TUBB2A, SCGB1D2, MATN2, SCGB2A1, HERPUD1, ALDH1A2, PLPP3, TGFBR3, SRC, SPINK1, KDM5D, FRZB, MDK, RXYLT1, MX2, AKAP8, IFIT1, FGFR1, IFI44L, ENPP2, TYRP1,
TXLNA, MSX1, EGLN3, HNMT, OPHN1, SLC4A4, ASRGL1, GRIA2, SPINK5, MECOM, SULT1C2, MX1, OAS1, OASL, TNFSF10, PCOLCE2, CA2, CRABP1, SELENOP, CALML4, HERC5, PTPRN2, CRIP1, PTCH1, SEMA6A,
EMX2, NFATC3, ATP6V1D, IFI27, ANXA5, PDZK1IP1, DDX3Y, RNASE1, AOC1, LITAF, COL21A1, KCNJ2, HSD11B2, GPC3, VIM, MAP2K6, HEPH, CLCA1, CA12, SCD5, PCK1, CTSG, ECI2, MTMR11, DMD,
HSPB1, CHKB, IL17RB, STAT3, ABCG2, IFIT3, APOBEC3G, COL3A1, GATM, DLK1, PRAME, SPRY1, TUBB2B, EZR, PGAM1, INAVA, HOXB2, ADGRL2, TNF, MS4A12, OXA1L, CALML3, SNAP25, PDLIM1, DEFB1,
LGR4, CCL20, SPINK4, PENK, SIRT3, KRT2, EFHC2, NEDD9, LORICRIN, SLC26A3, KRT20, MAF, IFI44, LEPROT, ISG15, CEACAM5, GRB7, KRT1, ZG16, GALNT6, MEIS2, CDC42EP4, TACC1, MPPED2, OAS2,
ATP1A2, ZNF652, UCHL1, CHN1, FCGBP, PIGR, CEACAM7, PLEKHA5, TIMM22, LGALS13, PEG3, P2RX4, CA4, ANK2, ASB8, F3, ATXN1, PDGFRA, MYBPC1, EYA2, SRGN, CREB3L1, RGS1, PBLD, HOXB7,
COLEC12, ZNF721, GJA1, PDGFD, BTG3, CHP2, PLA1A, SPATA20, DDX21, FIS1, RCBTB2, ERAP1, EEF1A2, COCH, CNOT2, GPM6B, PLAGL1, COL15A1, OLFML3, BST2, DSC1, RSAD2, PKP2, STXBP2, FSTL1,
PITX3, LGALS3, TNFAIP8, BEX1, CEACAM1, TAC1, HSPB8, EDN3, PNMA1, RHOBTB3, COX7B, DEFB4A, COL4A5, ADH5, ANXA1, SST, CKAP4, P2RY14, GPR183, CGA, SLC6A8, CLCA4, CAPN9, MAGT1, TCTN2,
FBXO11, DAPK1, MAOB, ZMYND8, PLP1, FOXF1, FZD2, NDUFA6, GPRC5B, TLE4, GPR137B, FXYD2, KPNA6, PTN, SLC26A2, ZC3HAV1, RBBP4, CPM, RCAN1, ISYNA1, CHRNA3, IFI6, RAB21, BPHL, REL,
CYTIP, METTL9, CCNG1, ERBIN, PPFIBP2, TMC5, GARS1, SPAG16, PHB1, HAL, PCLO, SSPN, DCUN1D4, TMSB15A, GOLM1, MLPH, GUCA2A, PTP4A3, CLDN8, NPIPB3, SLC16A1, AFP, MGLL, GRAMD1C, RBM47
